Organism: Homo sapiens
Source: Enrichr library LINCS L1000 Chem Pert
Set type: genes differentially expressed after treatment with a drug or compound
Resource: https://clue.io/

Up-regulated or higher (109):
- CIZ1 (CDKN1A interacting zinc finger protein 1)
- ACTL8 (actin like 8)
- EP300 (EP300 lysine acetyltransferase)
- DLGAP4 (DLG associated protein 4)
- DNAH9 (dynein axonemal heavy chain 9)
- EVI5 (ecotropic viral integration site 5)
- SPPL2B (signal peptide peptidase like 2B)
- NAXD (NAD(P)HX dehydratase)
- NOTCH1 (notch receptor 1)
- CBLL1 (Cbl proto-oncogene like 1)
- SLC38A7 (solute carrier family 38 member 7)
- FICD (FIC domain protein adenylyltransferase)
- CD81 (CD81 molecule)
- PLP1 (proteolipid protein 1)
- CACNB1 (calcium voltage-gated channel auxiliary subunit beta 1)
- DSG2 (desmoglein 2)
- CSDE1 (cold shock domain containing E1)
- ASRGL1 (asparaginase and isoaspartyl peptidase 1)
- ANKRD12 (ankyrin repeat domain 12)
- GRID2 (glutamate ionotropic receptor delta type subunit 2)
- CPNE6 (copine 6)
- C5 (complement C5)
- NQO2 (N-ribosyldihydronicotinamide:quinone dehydrogenase 2)
- SLC22A5 (solute carrier family 22 member 5)
- DCUN1D4 (defective in cullin neddylation 1 domain containing 4)
- ADH5 (alcohol dehydrogenase 5 (class III), chi polypeptide)
- TRIM13 (tripartite motif containing 13)
- GNG13 (G protein subunit gamma 13)
- CCDC144A (coiled-coil domain containing 144A)
- ATRAID (all-trans retinoic acid induced differentiation factor)
- HLA-DRA (major histocompatibility complex, class II, DR alpha)
- TMEM230 (transmembrane protein 230)
- ITGA2 (integrin subunit alpha 2)
- CBFA2T2 (CBFA2/RUNX1 partner transcriptional co-repressor 2)
- AP3S2 (adaptor related protein complex 3 subunit sigma 2)
- MPC2 (mitochondrial pyruvate carrier 2)
- PROS1 (protein S)
- POLR3F (RNA polymerase III subunit F)
- DNMT3L (DNA methyltransferase 3 like)
- AP2S1 (adaptor related protein complex 2 subunit sigma 1)
- PRKAG2 (protein kinase AMP-activated non-catalytic subunit gamma 2)
- CDHR1 (cadherin related family member 1)
- AMZ2 (archaelysin family metallopeptidase 2)
- ENPP1 (ectonucleotide pyrophosphatase/phosphodiesterase 1)
- FSTL3 (follistatin like 3)
- ARHGAP28 (Rho GTPase activating protein 28)
- CEBPZ (CCAAT enhancer binding protein zeta)
- MNAT1 (MNAT1 component of CDK activating kinase)
- APMAP (adipocyte plasma membrane associated protein)
- MVB12B (multivesicular body subunit 12B)
- GNA15 (G protein subunit alpha 15)
- STXBP2 (syntaxin binding protein 2)
- NR2F6 (nuclear receptor subfamily 2 group F member 6)
- CACNA1D (calcium voltage-gated channel subunit alpha1 D)
- RNPS1 (RNA binding protein with serine rich domain 1)
- SIKE1 (suppressor of IKBKE 1)
- CREB1 (cAMP responsive element binding protein 1)
- SQLE (squalene epoxidase)
- AKAP13 (A-kinase anchoring protein 13)
- TRIM2 (tripartite motif containing 2)
- APEH (acylaminoacyl-peptide hydrolase)
- TEFM (transcription elongation factor, mitochondrial)
- JPT2 (Jupiter microtubule associated homolog 2)
- SLC30A10 (solute carrier family 30 member 10)
- PLS3 (plastin 3)
- CDH3 (cadherin 3)
- PLSCR2 (phospholipid scramblase 2)
- SRC (SRC proto-oncogene, non-receptor tyrosine kinase)
- KIAA0753 (KIAA0753)
- SRGN (serglycin)
- CA12 (carbonic anhydrase 12)
- GTSE1 (G2 and S-phase expressed 1)
- DLGAP1 (DLG associated protein 1)
- CLN3 (CLN3 lysosomal/endosomal transmembrane protein, battenin)
- CLPX (caseinolytic mitochondrial matrix peptidase chaperone subunit X)
- CASKIN2 (CASK interacting protein 2)
- PODXL (podocalyxin like)
- BAX (BCL2 associated X, apoptosis regulator)
- RPL31 (ribosomal protein L31)
- SLC38A6 (solute carrier family 38 member 6)
- IDH2 (isocitrate dehydrogenase (NADP(+)) 2)
- EPHA3 (EPH receptor A3)
- PPM1G (protein phosphatase, Mg2+/Mn2+ dependent 1G)
- CLTA (clathrin light chain A)
- CCL25 (C-C motif chemokine ligand 25)
- ERLIN1 (ER lipid raft associated 1)
- SOD2 (superoxide dismutase 2)
- SLC22A1 (solute carrier family 22 member 1)
- AKR1C2 (aldo-keto reductase family 1 member C2)
- CXCL11 (C-X-C motif chemokine ligand 11)
- CEP76 (centrosomal protein 76)
- CRTC3 (CREB regulated transcription coactivator 3)
- CSF2RA (colony stimulating factor 2 receptor subunit alpha)
- PLS1 (plastin 1)
- BTG3 (BTG anti-proliferation factor 3)
- BATF (basic leucine zipper ATF-like transcription factor)
- KLHDC2 (kelch domain containing 2)
- ABI2 (abl interactor 2)
- CALM1 (calmodulin 1)
- GHR (growth hormone receptor)
- BIRC2 (baculoviral IAP repeat containing 2)
- HNRNPH2 (heterogeneous nuclear ribonucleoprotein H2)
- LINC03124 (long independently transcribed non-coding RNA 3124)
- APOE (apolipoprotein E)
- JUN (Jun proto-oncogene, AP-1 transcription factor subunit)
- CDC14B (cell division cycle 14B)
- SLC29A1 (solute carrier family 29 member 1 (Augustine blood group))
- ACOX3 (acyl-CoA oxidase 3, pristanoyl)
- PLXNA1 (plexin A1)

Down-regulated or lower (66):
ACTR5 ADAM3A ADAMTS9 ADGRE3 AHCYL2 ALOX12 AMH ANKHD1 ANKLE2 APAF1 ASB1 ATP6V1D BABAM2 BBS7 BCL6 BMP10 C7 CD164 CDC16 CHRNA4 CIB2 CLSTN1 CYP51A1 DAXX DCPS
DKFZP434A062 DOCK9 DTNA EED EGFR EIF4A1 ERG GFI1B GFRA2 GP9 GUCY1A2 HAVCR1 IFRD1 IGFALS INF2 ITGA2B JMJD6 KTN1 LINC00588 LOC1720 NIPSNAP1 NOP14-AS1 NPM1 NUP133 PATJ
PIP4K2B PLEKHH3 PRKCI PTPRC PTPRJ PVR RASGRP2 SACK1E TBC1D16 TCP10L3 TIMM17B YME1L1 ZKSCAN4 ZNF821 ZNF83 ZNF862

Gene list: CPC005 HT29 24H-lasalocid sodium-10.0
